# RBMS1

Organism: Homo sapiens
Source: Harmonizome dataset LINCS L1000 CMAP CRISPR Knockout Consensus Signatures
Set type: gene perturbation
Association: gene-gene associations by differential expression of gene A following perturbation of gene B
Measurement: gene expression by L1000 assay

RNA binding motif, single stranded interacting protein 1. This gene encodes a member of a small family of proteins which bind single stranded DNA/RNA. These proteins are characterized by the presence of two sets of ribonucleoprotein consensus sequence (RNP-CS) that contain conserved motifs, RNP1 and RNP2, originally described in RNA binding proteins, and required for DNA binding. These proteins have been implicated in such diverse functions as DNA replication, gene transcription, cell cycle progression and apoptosis. Several transcript variants, resulting from alternative splicing and encoding different isoforms, have been described. A pseudogene for this locus is found on chromosome 12. [provided by RefSeq, Feb 2009] (NCBI Entrez Gene Database, 5937)

Increased expression (249):
CST3, AGR2, RRAGA, RPS4Y1, CEBPA, CCL19, PAN2, HOXC6, BCHE, TSPAN4, KANK2, SSBP2, OLFM1, DCLK1, PBX1, GRB14, NTS, IGFBP1, KDM5D, TACC3, CPS1, TMSB15A, MAOA, SIDT2, APMAP,
FOXM1, DEGS1, FADS1, SRPX, FASN, RAPSN, NPY1R, CLU, ARHGAP29, SLC37A4, BAD, CPVL, CROCCP2, FGFR3, SLC3A1, RERE, FIS1, LIG1, SNRNP70, CCNF, PTGS2, UCP2, PLCB3, MAGED1, ADH1B,
TPSAB1, INSIG1, SELENOP, AKAP7, PPP3CA, SKIC2, UGT2B28, HMGN5, TBC1D9, REEP1, CD302, CLGN, CDC25B, SLIT2, DPM3, GOLGA8A, ZBTB18, GUSB, JADE2, THAP12, FBXO5, CP, CDC20, CD320, UBE2S,
PRRC2A, APLP2, CPB1, LAMA5, PPA2, CDKN2C, TBC1D16, ANPEP, LTBP2, IGFBP2, CENPF, KCND3, GPX3, REG3A, GINS1, AKR7A2, MAP3K4, MAFB, TFPI, FAM13A, NINL, NFIB, NEFH, AP2S1, SLCO1B3,
ADCY1, NSD2, ZCCHC24, PER3, AGTR1, TRMT5, EIF1AY, NBPF10, INTS1, GTSE1, HS3ST1, KCNN2, PLA1A, TSPAN13, PTCH1, ELOVL6, NMU, AKR1C3, RAMP1, LGR4, TXLNA, TRIM28, REG1A, EML3, DHCR7,
PIK3R1, UGT2B15, SAC3D1, KIF20A, ATMIN, RXRA, UPF3A, PRC1, KIF18B, ACKR1, LBR, CLK2, ITPR3, ANXA5, HSD11B1, NRN1, SETBP1, NETO2, BRD2, PRAME, WWOX, RPA1, DPT, NUMA1, DNM1,
PNKP, BAG6, SYCP2, PAXIP1, CHN2, GGA1, CHRDL1, SLC75A1, BMI1, NAXD, TROAP, C1orf115, DCXR, ARHGEF40, TBCD, TIMP4, NOTCH2, ATP5ME, TMEM255A, UGT2B4, MCM7, OTUD3, CDKN3, NOVA1, GRIA2,
EFHD2, SUV39H1, CD81, ABCB6, HMGB3, HADHA, SLC6A8, CCNL2, GPAA1, TMX4, P4HB, MELK, MATN2, CNNM3, ATG4B, LEPR, SPON2, TMT1A, TFF3, DLGAP5, SLC2A4RG, NOTCH2NLA, ANKS1A, QPCT, SYNM,
NCAPG, SRRT, ZMIZ2, SFRP1, PILRB, SLC24A3, RNFT2, SCD5, PTOV1, HAUS3, TOP2A, PIR, HDAC6, SYNE2, YKT6, MYH11, RACGAP1, SYNGR3, THYN1, IMPA2, BASP1, SLC29A1, PTTG1, CBX6, ZBTB20,
TFF1, SNX1, PMEL, CSK, CSAD, FANCI, SSX2IP, TARDBP, BIRC5, ECT2, IGFBP4, UBR4, NUCKS1, CCDC92, HMGB1, ASF1B, ESPL1, PLK1, POLE, KRT10, POLA2, CHEK2, KIF15, GANAB

Decreased expression (250):
COG7, CHAC1, IFI27, GPRC5A, RGCC, ATF3, INHBA, TPM4, CCN2, CXCL8, LCN2, IL32, ANXA1, IFITM1, CEMIP, ISG20, H2AC6, THBS2, RGS4, KLK10, KRT14, SLC2A3, S100A8, LY96, SPRR3,
ID3, ACTA2, CDKN1A, CRYAB, IFIT3, PLK2, H2BC5, SERPINB2, S100A9, ISG15, IFIT1, XIC, EVI2A, ADM, SLPI, SIRT3, MCL1, RCBTB2, RAB11FIP1, S100A7, MAFF, SLC2A5, ALOX5AP, DKK1, CD74,
SERPINB1, NDFIP1, ECM1, RSL1D1, PI3, AKAP8, TRIM22, PELI1, RELB, SGK1, EMP1, CASP10, MVP, DLK1, HSPA1A, SULF1, KLF6, ABLIM1, CYTIP, RHOB, CD200, PMAIP1, GJA1, PLAUR, GADD45A,
PDZK1IP1, IFITM3, ZNF91, SAMD9, PLIN3, MYOF, PDE4B, WIF1, IKBKE, NEDD9, TTN, SFRP4, CEACAM1, MYBPC1, FABP7, TP53I3, ETHE1, METRN, OPTN, PXDN, FOLR1, YIPF5, TNFSF10, DNAJB9, SH3GLB1,
ASS1, IPO7, MX1, FGFBP1, TAGLN, THBS1, IRF9, IL1R2, ATP6V1D, CD55, ZMAT3, SCGB2A1, TM4SF1, TNNC1, PPP1R15A, MMP12, UBE2L6, CRABP2, KPNA4, EDN1, ZBED2, SP100, DHRS2, RSAD2, NEBL,
RAPGEF2, PALLD, KRT5, HSPD1, LITAF, OGFOD1, STC2, SLN, CD52, GABRP, DNTT, CAST, POSTN, CALB1, ACP5, BTG3, ACTA1, YWHAH, RTP4, CLCA4, DAZAP2, ZFP36, HBEGF, RFTN1, ELL2,
IL6ST, LGALS3BP, RNF170, IFITM2, IFI44, KRT17, CLIC5, MED6, NCF2, ME2, CADM1, CTSS, RTN2, IL10RB, ZNF277, HTRA1, IFI6, IFI44L, RIOK3, REEP5, CLDN7, CLDN8, STAC, SPATS2L, IFI35,
PADI2, UPP1, SPRR1A, JUNB, KRT23, GLS, COL11A1, OAS2, RASGRP1, DKK3, SP140L, CLTB, EIF2S3, RCAN1, MYL1, RNF125, NPIPB3, SIK1, SPRR2B, HSPH1, RABGGTB, CA2, ID4, GDE1, KRT6A,
TNFRSF12A, GASK1B, ENC1, PMM2, CKM, SLC6A14, DENND1B, PEG10, EGR1, PYCARD, PRSS23, BEX4, ATP6V0E1, TRAM1, BAX, STON1, DUSP1, DUSP11, ADPRM, UQCRC2, SAT1, RTCA, TNFAIP3, LAMC2, KRT13,
MZB1, HDAC9, PLAU, ANXA2P2, ATP6V1C1, IL1B, HSPA9, ITGA6, KLF2, IL1RN, ACTG2, POPDC3, FOSL2, MME, STAT3, FXYD5, AVPI1, HACD3, P3H2, KLF7, SH3BGR, CLEC2B, ELP3, BBOX1, PTPRK

Link: https://ncbi.nlm.nih.gov/gene/5937
